Gene set: LASV_FML29 _4hr_24069471_GSE41300
Species: Homo sapiens
Database: Harmonizome dataset GEO Signatures of Differentially Expressed Genes for Viral Infections
Study: GSE41300
Link: http://www.ncbi.nlm.nih.gov/geo/query/acc.cgi?acc=GSE41300
Set type: virus perturbation
Association: gene-virus associations by differential expression of gene following viral infection
Measurement: gene expression by microarray

Increased expression (300):
HID1, ETV5, EPPK1, MUCL1, RASGEF1A, MTRF1L, LINC01550, ZNF850, LOC440896, ST6GALNAC3, OXCT2, CDON, LOC399716, FNDC10, ZFYVE28, TMEM132A, VCF2, CIDEC, ISYNA1, INO80C, LILRP2, DYNC1H1, LOC400590, FITM1, TJP3,
TBX5-AS1, TFAP2A, LTBP2, DNAAF1, F3, SMURF2, KIF20B, LOC494150, C8orf44, PHC2, TMEM86B, CA12, GPM6B, CCDC163, ADGRL1, AACSP1, RABEP2, PPARGC1B, LINC00342, SNORA37, SLC24A1, CSRP2, SLC18A2, PMS2P2, CROCCP2,
FANCA, NIPSNAP3B, ZNF577, ASPM, DTNA, ZFYVE9, GPR83, ETFBKMT, PLCE1, ZFP28, VGF, LMNB2, SH3GL3, P2RX2, LOC400099, SLC4A10, LOC100130232, POLR1HASP, CEP126, ZNF883, DSG3, TECRL, CSF3, NOS1, TCF20,
KCTD3, DEPDC1B, RAB3D, GUCA1B, QRFPR, CATSPER2, MANSC1, DGKZ, C3orf49, PFKM, LOC728353, LOC158402, STAP2, ZNF695, TRAF3IP2-AS1, KRABD2, C6orf163, CLSPN, ANO4, IQGAP3, PLK4, CFAP53, TRIM65, C10orf71, MCC,
ARL10, CARMIL2, CHRNB4, FCN2, USP49, IMPDH1, HMGB3, ATP8A2, OGFR, DNASE1L3, DNAH3, EPS8L1, DNAJC22, IGHE, MID2, CCDC171, AMELX, NIPAL1, RPL23AP22, UGT8, CAHM, MYH3, LOC91548, PRSS22, ZNF281,
AKR1B10, SUOX, WDR17, VGLL3, SERGEF, SOX7, LY6G5C, KRT20, MYBPC1, SNTB1, C11orf24, B3GAT3, CENPF, SLC41A3, BAALC, IGDCC3, MEG9, MSS51, FRY-AS1, CYP2S1, NOP14, SLC22A16, ZNF197, P4HA2, SNTG1,
TRIM6, EFHD2, LRWD1, PDLIM3, ABCA11P, SPA17, TMBIM1, KLF1, ZNF783, SF3B2, PRPF3, OGFOD1, ATP8B5P, WDR59, GLRA2, C6orf62, TMEM151B, TULP2, RNF2, STH, WDR64, SNRNP70, LOC644794, ARHGAP30, UPP2,
MAU2, BACC1, NAV3, SPEF2, KLHDC7A, ZER1, CHI3L2, TEX11, LOC389831, TRIM24, ACKR5, CNOT10, SOX5P1, HACD1, TLK1, NTN1, ABCB8, HELZ, B4GALT6, ANK1, VWA3B, MAGIX, ZNF568, PPP2R5C, SCEL,
NCAM1, FXYD2, MFSD12, LURAP1L, ZNF816, ICA1, FABP3P2, RTN4IP1, CAPS, SLC39A3, UTS2, FGF13, NUDT7, PTCRA, SLCO1B1, HLA-E, RIMKLA, ZNF462, SPAG8, LOC200830, ZNF169, IL17RD, PIH2, KCNJ5-AS1, HDAC10,
UBAP2, ZCCHC2, TLCD2, NOX1, TAF10, FOXC2, SCN1A, CD300LG, ITGA10, SMAD9, NPAS3, SLC68A1, RXRA, ADAMTS10, SLC35F2, FBXO24, PRAMEF11, ACP6, ZC3H6, DMRTA1, LOC652993, CCDC50, IRS4, STXBP4, GGA1,
GABRB2, ESCO2, ZNF74, ZBTB5, LUZP2, LOC441666, ZSWIM6, TSSK4, QDPR, CELF6, RAB36, TFAP2E, SAMD13, ALKBH3, MYCN, PTCSC1, LRATD1, CPB2, SPESP1, WDCP, ZNF311, CDH26, ANKRD45, GRM6, LINC00661,
SGPP2, ST3GAL3, RBMXL2, DNAI1, CDKL2, PTPN13, ADORA1, KCNC3, CNTN1, BCAT2, LOC100505592, PRKCI, AGT, PCDH11Y, NES, PTGR2, TRIM3, KLHL23, CCDC8, TENM2, SP140L, CEACAM5, NR1H3, GK5, OVOL2

Decreased expression (300):
SLC5A5, AP3S1, SH2B1, NTHL1, MYO7B, TBX6, P2RY4, PABPC1L, MKS1, GPR6, CEP41, EXOSC5, LOC646870, SIGMAR1, TCEA2, ZNF530, COL10A1, NEUROD2, CCDC157, DRD2, FAM30A, POLA1, MPI, TEAD2, HABP2,
SEC24B-AS1, FLJ32955, LOC100129617, SMYD1, LOC646762, ZNF71, ZDHHC8, PRKAR1B, LINC02875, ZNF599, H2BW4P, CDK14, C14orf93, MYO1A, CYP4B1, PLA2G6, DUSP15, APOBEC1, FBF1, LINC00563, BCAN, MAP3K9, GABRQ, FLJ30064, SERPINB13,
MXRA8, TAAR2, OR2C1, RNLS, PTH1R, CADPS2, CLDN10, SWINGN, BMP5, CREB3L1, COL25A1, PM20D1, SGO1, F7, SETMAR, LINC02873, CACNA1D, DAB1, ELP4, MPV17L, LRRC14, CFAP184, CTSE, LYRM9, DEFB127,
SCRG1, FLJ25758, PGLYRP4, KRTAP8-1, EXD2, OR51E1, USP44, SLC25A2, CLCA2, SLC48A1, POU3F1, GAGE6, CECR3, DOK5, SLC22A5, FHIP1A, NAIF1, E2F1, ARSA, OR2H4P, ZDHHC24, THNSL2, SAMD1, GSTM4, PCP2,
NME9, TTLL2, SRARP, RFPL3, CHRNB3, FLJ42351, STK33, TNR, RNF207, PLD6, PLCB4, MTCP1, FANCC, NEO1, AURKA, ISLR, OSBP2, IFTAP, BCKDHB, OGFOD2, UNC5B, ARB2A, A1BG, EVPLL, C19orf44,
LY6E-DT, TRPV3, ZP4, MYORG, STARD6, IFNA10, COL6A1, CHST1, MYT1L, ZNF519, WNT6, NLGN2, B3GNT4, HINT3, SNTA1, PPP2R5D, EXPH5, PGBD4, C2orf72, ESPNL, C1orf74, FLJ46026, GALR2, CDNF, ARSG,
LOC283861, LINC00112, B3GAT1-DT, DNASE1, CHRM3, CRACD, USHBP1, HOGA1, TAS2R16, CCL19, RYR1, LOC100507156, SFRP4, NUDT13, PHYHIPL, CRB2, KIAA1958, GRIN2D, CHST14, OR5P2, ACOXL, LGALS8-AS1, AOC2, CRELD1, WDR93,
ALDH1L1-AS2, DKFZP434F142, TRAJ17, PTPRK, LRFN3, DEFA5, RNF32, PNLDC1, OR51J1, S100A13, FCGR2C, KRTAP1-5, ASB3, GSTM5, SERPINB10, AMOT, NEK10, ZNF436-AS1, PLCXD3, GTSF1, PGLYRP2, C14orf132, FOXQ1, SOFU1, LOC541472,
SLC60A2, SLC7A2, CMTM1, H2AC5P, RGS17, KRT9, IFI27, DRD5, SLC7A11-AS1, OK/SW-CL.36, VPS52, DARS2, UFD1, GABRB1, CRHR1, SNHG28, MYPOP, TBC1D27P, PDLIM4, GFRA2, STARD7, PIP5K1B, RAB11FIP5, CHIA, IL17RC,
LEFTY1, SNAPC2, PCSK2, LOC401522, SMG1P1, VPREB1, RTL3, TYSND1, E2F2, ATOH8, CNR2, SLCO2B1, DHX58, HELLS, SIX2, NT5C1B, ASB2, CBLL2, RGS7, NOTCH3, NHS, FAT4, GREM2, SYT6, ADCY2,
NKAIN2, AGBL2, WNT2B, CACNA1G-AS1, AJAP1, DIAPH3, GAL, TERT, LINC00556, DSCAM, ANK2, LINC00607, LRFN1, PENK, CCDC136, ARHGAP29, ZNF239, PRO2214, ST7-AS1, DCAKD, DPP6, CPA2, LINC00315, ACTR3BP2, LOXL4,
CCZ1, OTUD7A, MYL4, A2M, TRIM61, KDM1A, DGCR2, RND1, MKI67, BMS1P1, LOC646626, KCNQ3, C20orf202, CLEC4M, OCLM, IQCC, SH3BP5L, RCAN2, OPRM1, TM7SF2, SOX2, LINC02145, LINC00165, VASH2, ZNF839
